Organism: Homo sapiens
Source: Harmonizome dataset Carcinogenome Chemical Perturbation Carcinogenicity Signatures
Set type: small molecule perturbation
Association: gene-small molecule perturbation associations by differential expression of gene following small molecule perturbation
Measurement: gene expression by L1000 assay

Increased expression (61):
ABCC5, CXCL2, PPARG, VAV3, ADRB2, BACE2, PPP1R13B, E2F2, PNKP, SUV39H1, MEF2C, CARMIL1, P4HTM, ATP11B, HERC6, EPHA3, RPP38, CCDC92, HDGFL3, TIMM22, GPATCH8, NUDT9, IDE, NOL3, CCL2,
GATA3, CGRRF1, AMPD1, PEX11A, KDM5A, KCNK1, IKZF1, DYRK3, GFOD1, DCUN1D4, GNAI1, PRR15L, MICALL1, TIAM1, MTERF3, GRB10, RAB21, MAP7, AGL, OMD, PPIC, LGR4, DDX42, JUN, CASQ2,
ABHD4, CASP10, GSTZ1, CHN1, APOBEC2, KAT6B, TNNI1, DMAP1, RAPGEF1, CSRP3, IFI44L

Decreased expression (59):
CNDP2, CDC20, ST6GALNAC2, CASP7, SLC35A1, NUP85, TM9SF3, DHRS7, PKIG, KDM3A, ISOC1, COG2, MRPS2, TIMM9, DSG2, C2CD5, HSD17B11, RPIA, DNAJA3, SLC5A6, CCDC86, PCCB, CDKN1B, NCK1, THAP11,
TRIB3, TNFRSF21, CHMP4B, FBXL12, AHSP, NGRN, ALAS2, IARS2, SLC7A5, SLC4A1, PPOX, TLR4, HBG1, GCC2, PEG10, EPB42, TARBP1, HBD, CCNB1, PTPRK, RGS2, ZW10, TMCC2, TGFB3, CPNE3,
DMTN, NISCH, MARCHF8, XK, TRIM58, SAP30BP, MKRN1, ATP6V1D, TIMELESS

Set: CRCGN014_HEPG2_24H:F07
UnTrt perturbation at 24 h in HEPG2 (Carcinogenome)
